CRCGN017_MCF10A.TP53.M_24H:A21
Homo sapiens, Harmonizome dataset Carcinogenome Chemical Perturbation Carcinogenicity Signatures

dibenzo[a,l]pyrene 10.8 um perturbation at 24 h in MCF10A.TP53.M (Carcinogenome)

Set type: small molecule perturbation
Association: gene-small molecule perturbation associations by differential expression of gene following small molecule perturbation
Measurement: gene expression by L1000 assay

Increased expression (10):
- TBPL1 (TATA-box binding protein like 1)
- STK10 (serine/threonine kinase 10)
- COMP (cartilage oligomeric matrix protein)
- PLEKHJ1 (pleckstrin homology domain containing J1)
- TOMM34 (translocase of outer mitochondrial membrane 34)
- SNX11 (sorting nexin 11)
- SATB1 (SATB homeobox 1)
- FUBP3 (far upstream element binding protein 3)
- NFIL3 (nuclear factor, interleukin 3 regulated)
- NCK1 (NCK adaptor protein 1)

Decreased expression (16):
- HMG20B (high mobility group 20B)
- STUB1 (STIP1 homology and U-box containing protein 1)
- DNAJA3 (DnaJ heat shock protein family (Hsp40) member A3)
- PPP2R3C (protein phosphatase 2 regulatory subunit B''gamma)
- CANT1 (calcium activated nucleotidase 1)
- HIF1A (hypoxia inducible factor 1 subunit alpha)
- RHOT2 (ras homolog family member T2)
- RPP38 (ribonuclease P/MRP subunit p38)
- GRWD1 (glutamate rich WD repeat containing 1)
- PCCB (propionyl-CoA carboxylase subunit beta)
- ATP6V0C (ATPase H+ transporting V0 subunit c)
- SNRNP25 (small nuclear ribonucleoprotein U11/U12 subunit 25)
- PAM16 (presequence translocase associated motor 16)
- RAD51C (RAD51 paralog C)
- KDM3A (lysine demethylase 3A)
- EIF3G (eukaryotic translation initiation factor 3 subunit G)
